Organism: Homo sapiens
Source: Harmonizome dataset Tahoe Therapeutics Tahoe 100M Perturbation Atlas
Set type: drug perturbation
Association: gene-drug perturbation associations by differential expression of gene following drug perturbation
Measurement: gene expression by RNA-seq

Increased expression (100):
VIM PSD3 HSP90AB1 FAM13A CD109 HSP90B1 BNIP3 PLOD2 KTN1 PDIA3 PPP1R15A VEGFA ENO1 AKAP12 CAVIN1 RNF24 KMT2E IGFBP3 CANX MSN MYO1B BNIP3L RTN4 UACA CLIP4
SERPINE2 ANGPTL4 TTC3 HILPDA LRRFIP1 ZNF148 UBA6 XPO1 EIF4G1 FXR1 COL1A2 RPS6 FOS GOLGA4 CTNNB1 HSP90AA1 GOLGB1 TMF1 SMC4 KCNMA1 SEC24A MYADM HELZ EGLN1 MYOF
ZNF146 HNRNPDL PLEKHA4 FBXO42 ARRDC3 FBXO32 NFE2L1 RAI14 PDCD6IP ABCA1 P4HA1 HNRNPU SRP54 ARFGEF1 ANXA1 DDIT4 RPS12 NFATC2 ESYT2 NPEPPS RAB8B YEATS2 MTDH MINDY2 DCBLD2
GARS1 TPM4 ARHGAP12 HMGA2 PKM SLK PPP2R2A GBE1 RAB6A ZEB2 LMAN1 LARS1 TOP2A KMT2C INSIG2 FNBP4 TPR MAP2K1 CENPF FAM162A PPFIBP1 TCEA1 ITCH FGFR1 XRN1

Decreased expression (100):
GAPDH, COL1A1, HLA-B, FN1, TMSB10, CDH13, FRMD4A, COL6A2, EXT1, STC1, RAB7A, COL6A1, SPARC, HLA-C, FNDC3B, NAV1, SERPINE1, CD44, VCL, GLIS3, POTEF, TNS3, HPCAL1, B2M, INHBA,
IFI6, LPP, FAM20C, PCBP3, TGFBI, ZNFX1, ACTG1, FTL, ZEB1, HSPA5, H1-0, PPIB, COL5A3, PALM2AKAP2, COL7A1, GNB1, IL1B, APCDD1L, NDRG1, PTPRG, COL4A2, PLOD1, TNNC1, ACTN1, CAPZB,
AGAP1, NRP1, FTH1, PDLIM5, RPS21, LOC102724023, ITGA11, ADAMTS6, HLA-A, HNRNPA2B1, SH3RF3, RALY, ZC3HAV1, TCF12, SP100, ZSWIM6, LOC112694756, RRBP1, LARP4B, MMP14, PXDN, AHNAK, CEMIP, HIVEP2, BSG,
BIRC6, TRIP12, UBC, CST3, RIGI, EGR1, RSU1, TMEM158, GNAS, P4HA2, ERBIN, TUBB6, LIMS1, LOXL2, RPS19, MAGI2, TFPI2, FBXO11, HIF1A, MKLN1, KYNU, FHL2, ADAM12, ATXN1, ABL2

Gene set: Gallic acid (hydrate)_RPMI-7951
Gallic acid (hydrate) perturbation in RPMI-7951 cell line (Tahoe Therapeutics)
